# Alzheimer Disease Down-Regulated Genes In CA1 Area Of Hippocampus Colangelo PMID12391607

Organism: Homo sapiens
Source: Enrichr library HDSigDB Human 2021
Set type: gene signatures collected for Huntington's disease research
Resource: https://www.hdinhd.org/

Genes (17):
ADAM9, BDNF, CHAT, GATA2, GATA4, HSPB1, LYL1, MT3, MTF1, NEFL, NFKBIA, P2RX1, SLIT2, STAT1, SYN1, SYP, TAF5L

Study: PMID:12391607
